# BRD-K67036882

Organism: Homo sapiens
Source: Harmonizome dataset LINCS L1000 CMAP Chemical Perturbation Consensus Signatures
Set type: small molecule perturbation
Association: gene-small molecule associations by differential expression of gene following small molecule perturbation
Measurement: gene expression by L1000 assay

Increased expression (267):
BRDT, TRAPPC8, DPEP3, ACP3, GAPDHS, PPCDC, AFDN-DT, CCR3, ANKRD7, PRM1, DDX4, FBXO24, HOXC13, USP3, PGK2, KLK2, ZNF613, ADAM2, CYLC2, FCGR3B, N4BP1, CXCR2, PTGER2, BCAT2, IRF1,
MPPED2, PTPRG, KLK3, ENTREP2, PSORS1C1, UBASH3A, FAM186A, LDHAL6B, PANK2, CT62, SLC25A31, MYO3A, DENND5B, PIGB, CTSF, REXO5, IFI35, POMGNT1, LILRA1, CLGN, USP32, RGS20, CARD10, SKIC3, INTS7,
NECTIN3, ADGRG1, ZDHHC8BP, KCNMB2, TBL1X, ADGRE3, IL15, MCF2, ZNF112, TSBP1, TSKS, SGCG, ZBTB3, ABCC10, HMGCL, SPG11, TMEM184C, POPDC3, CILK1, SHCBP1L, RABAC1, APH1B, SOX15, NDUFAF1, HSPBAP1,
GLT8D1, SOX18, TCP11L1, IVD, SLC12A6, ACSBG2, RDH11, CAVIN3, KPTN, IL9, CATSPERZ, IL12B, DDRGK1, BMAL1, EDIL3, NDE1, PLXNC1, LSP1, PRND, GPR25, PRM2, PRDM5, CLCC1, ADAM3A, NBL1,
BBIP1, KNL1, FNDC8, CCN6, CRISP2, TXNDC15, ASCC3, TUT7, SMAD6, METTL1, MTMR7, CCDC134, SOX30, IL26, FGF8, PRPS1L1, TECPR2, ODF1, RASAL2, PLSCR2, AARSD1, NACA2, CCN5, PSME2, MAGEB3,
ORMDL2, AFP, NEFH, RFPL1, PDXK, DMP1, PEX14, UPK3B, ADGB, ACRV1, CHAC1, CLEC2D, ZNF234, S100A3, RFPL1S, GCAT, PPP2R3B, IL4, TOP3A, ARL4A, FMNL1, SEMA3A, MORC1, ACOXL, CDH10,
PSMC3IP, ALG12, PPIEL, NACA4P, TMOD2, CCDC70, PHF20, ZNF391, LGALS14, FIS1, SI, AURKAIP1, SEMA3D, GID4, MKKS, IGF2BP1, ZPBP, TM4SF20, RPGRIP1, DNAJB12, GALK2, GRAP, OPRM1, SEMA3C, KLF3-AS1,
VKORC1, APOBEC3A, AQP9, UBQLN3, TSSK2, CHST12, NADK, BCL3, PLA2G12A, VGLL3, BBS7, GABRR1, FKBP2, POPDC2, MROH7, GNPTAB, ZNF350, PDHA2, TCP11, TRAPPC11, SRY, TAX1BP3, PCYOX1L, FGF12, BST2,
CPTP, THAP10, CMTR1, ZNF674, CORIN, ZNF223, IDH3B, DTWD1, IFRD1, TJAP1, TMEM127, LMCD1, SLC4A8, BRAP, VHL, LAMB4, RUFY2, ASPHD1, TBL2, TNP1, TNFSF12, ADGRE5, TKTL1, COCH, VPS50,
STXBP5L, SERF2, CARS2, LILRA3, CDADC1, ADAMTS5, PRMT2IP, PANK4, ECSIT, TMPRSS4, RNF17, LIN28A, DGKA, TTBK2, NABP1, NPY2R, STK10, CLDN16, S100A4, S100A13, SEC22A, EXOC6B, CACNA1C, TSPAN8, PSME1,
FER, SSBP2, EXOSC1, SNX29P2, PTBP2, SESN1, NELFE, PPP2R2B, KRI1, CASP5, STAT4, ZNF407, ZNF266, ARHGAP28, TMPRSS15, PDE6C, RAD17

Decreased expression (191):
RPIA, AQP1, CA8, HHEX, RNASE6, OLA1, FGF9, APOE, MSRA, FOLR2, RHOH, HOXA5, SPP1, SSB, F13A1, ACSM5, ZNF195, CD163, MS4A3, MS4A4A, SLC27A2, DNM3, HAT1, DDR2, PLA2G4C,
NTRK2, DAB2, TBC1D8B, ITM2C, ANKRD49, PSD3, SPRING1, COL4A3, SPARCL1, CEACAM6, SLC17A5, OSBPL1A, HLA-DQA1, PIP4K2A, TP53BP2, KIF5A, BCL2, PSMD14, USP39, FGF1, HOXB5, RNASE1, MS4A6A, HOXB2, CIT,
TOMM20, CHD7, ROCK2, NOX1, MAIP1, CYBB, C1orf54, TMEM120B, AGT, POLR1F, ZC3H15, PAXBP1, CLIC2, HOXA4, SELENOP, RGL1, C1QB, TFCP2L1, PSMB3, ELANE, LGMN, LAPTM5, ANP32E, NIPAL2, SPRY2,
DDX18, PGLYRP4, SLCO2B1, CBLN1, OLFM1, VSIG4, CCT8, USPL1, DPY19L1, DRC4, SNORA21, ATP6V1H, CDC50A, SERPINI1, STMN4, PLEKHF2, DUOX1, F3, MAS1, MAPK10, RAB27A, F2RL2, CLN8, CST6, CFI,
SEPTIN4, ZNF507, MREG, CTSG, SEL1L3, GOLIM4, DCP1A, CDH11, VSNL1, SUB1, MAPRE2, TRH, IFNA17, RETN, GABRD, REM1, A2M, LZTFL1, DAPK2, IL19, CPE, SLA, DHFR, GORASP2, SLIT2,
UBL3, TMEM183A, S100B, FOXN2, CACNB2, SOCS1, TMEM243, GH2, METAP2, ZNF75D, CD53, SLC2A9, FMO4, PEBP1, KRR1, GPHN, RPS6KB1, MASP2, SYT2, RAB33A, KCNQ3, AVPR1A, MIS18A, CD209, CACNA1H,
SAA4, FAM107A, COL4A4, BEX4, GCLM, CALB2, PLPBP, C1QA, USP14, ARHGAP44, IFT57, PCF11, GBA3, ICOSLG, KPNA3, DPM1, GPR52, SF3B1, NEBL, GPNMB, MED17, GLE1, YWHAH, ALOX5AP, RNASE3,
CCNP, ADRB3, DEFA4, CADM3, MAOA, ADGRA3, RAB38, SAMSN1, GALNT12, RETREG1, HSPA14, AAK1, DNASE1L3, PSMC2, ASNSD1, CHST4
